# CAMTA1

Organism: Homo sapiens
Source: CM4AI KOLF21J CRISPRi Gene Perturbation Atlas, Harmonizome

Up-regulated genes (245):
A3GALT2 AADACL3 ABHD15 ACACB ADAM11 ADGRA3 ADGRG3 AFG3L2 AIFM3 AKR1A1 ALAS2 AMN AMZ1 ANAPC16 ANGPTL5 ANKRD2 ANKRD30A APOB ARL14EPL ASB16 ATG4A ATP12A ATP1A4 B3GNT8 BCAP31
BIN2 BMP8B BRD4 C17orf113 C1orf146 C1orf53 C6 CALHM2 CALR3 CASQ2 CCDC60 CCDC68 CCR8 CD200R1L CDKN2D CEBPE CES4A CFC1 CLCNKA CLDN16 CLEC19A CNIH3 CNTN6 COL5A3 COX7A2
CRACDL CRYBB2 CYBB DBNL DCAF4L1 DCDC2B DCP2 DND1 DOC2B DPPA3 DRD3 ECM1 ELFN2 EMP1 ENDOG EPAS1 EPCAM EPHX4 ERFL ETV2 EVPLL FAM131C FAM50B FAR2 FBXO39
FIS1 FLACC1 FLRT3 FOXA3 FRMPD2 GAS1 GDA GFAP GFI1B GJB1 GLRX3 GNA15 GNMT GP1BA GPR37L1 GRAPL GREP1 GTF2A1L HAL HCST HDAC2 HIGD2A HLA-DPA1 HNF1A HOMER3
HPX HSPA1L IFITM10 IGFL4 IL1R1 IQCE ITGAD IZUMO1 KHSRP KNG1 KRT17 LAX1 LCP1 LCT LMOD3 LRRIQ3 LTB LTF LURAP1L LVRN LYNX1 LYRM4 MAGEB2 MAPK8IP2 MB
MBD3L3 MED8 MRPL18 MRPL39 MS4A15 MS4A4E MT1M MYLIP MYLK4 MYO16 NCAPG NLRP3 NLRP6 NMBR NT5DC4 NT5E NTRK1 NWD1 OLFML1 OTOP2 PASD1 PATE3 PCDH19 PCDHA13 PCDHGA11
PF4 PI15 PIGQ PIGS PLEKHO2 POF1B POLR2M PON1 PPEF2 PRB4 PROZ PRSS21 PTGER3 PTPRC RAB11B RAB41 RAB7B RAD51AP2 RCAN3 RGL4 RGMA RIIAD1 RNF148 RPAIN S100A16
S100B SAMD11 SAMD15 SELPLG SERPINA6 SERPINB9 SETSIP SF3A3 SIAH3 SIGLEC15 SIX6 SLC16A3 SLC22A1 SLC22A25 SLC28A2 SLC38A8 SLC39A12 SLC39A4 SLC4A1 SLC51B SLC5A6 SLC5A9 SLCO1A2 SMIM19 SMIM38
SPACDR SPATA22 SPATA45 SPDEF SPDYC SRGAP1 STMND1 SV2C TARS2 TAS2R19 TBC1D3B TBX15 TCAF2 TECR TEKT1 TGM5 TIMM23 TM4SF1 TMC3 TMEM132C TMEM61 TMEM71 TMPRSS12 TMPRSS3 TMPRSS7
TNS4 TPMT TPSD1 TRIM10 TRIM31 TRPC7 TRPV2 TTC22 TUBB1 TULP1 UBE3B VAX2 VHLL VSTM2A WASHC1 WT1 ZAP70 ZFYVE9 ZNF485 ZNF575
